Organism: Rattus norvegicus
Source: Enrichr library TG GATES 2020
Set type: genes differentially expressed in rat or human cells and tissues after a compound
Resource: https://toxico.nibiohn.go.jp/english/

Genes (1685):
Psma7 Mcub Slco2a1 Tex15 Cideb Adamtsl2 Rasgrp2 Lox Phactr1 Tma16 Lrrc51 LOC100910424 Copg1 Pomgnt2 Nupr1 Flvcr2 Heca Nle1 Inpp4a Ptprm Gpatch8 Elp5 Birc2 Tsr1 Erlec1
Utp15 Foxk2 Cd276 Xpot LOC100911553 Aldh18a1 Nfib Ncapd2 Cep76 Hyal3 Runx1 Sanbr Fat1 Fat4 Itga7 Drc3 Josd2 Zfp142 Cyp2c23 Eif2s1 Nudt9 Atrnl1 Paip2b Qpctl Eif3m
Lrp11 Mcm6 Rrm1 Hao1 Lyst Pald1 Bcat2 Hhex Rpl22 Rps11 Polr1e Gm2a Ttc27 Mpdz Yars1 Sh2d1a Cdc50b Ttc36 Ddx46 Tmem164 Slc9d1 Ccn1 Nop58 Ccdc34 Cmtm6
Dcbld2 Poc1a Lysmd4 Pxdn Rhobtb3 Cc2d2a Cd163 Rrbp1 Adamts9 TCPM1 Mvd Stard5 Tnfrsf21 Aig1 Lyrm2 Ackr4 Impdh2 Tmem245 Nxpe2 Mcoln2 Birc5 Ell2 Angptl3 Ncaph2 Dapp1
Blvra Naglu Pdia4 Col14a1 Uba7 Cnrip1 Borcs8 Mab21l3 Yif1a Lhx2 Fam8a1 Olfml3 Mfhas1 Rgs10 Vnn1 Tor2a LOC102550606 Zcchc12 Fam167b Mfsd11 Cldn3 Fndc4 Asb5 Mak16 Slc7a11
Yipf5 Cinp Nomo1 Vegfb Cdk2ap2 Srxn1 Ndc1 Hexim1 Mxi1 Mvk Thumpd1 Prickle2 Smim24 LOC102549726 Klf2 Inhbe Hes1 Atrn Irak1 Tbl2 Trak2 Itih1 Tomm20 Mettl13 Mrpl23
Clec4f Cenpk Nucleolin Mpeg1 Lpin2 Crym Scarb2 Unc5b Gas5 Bcs1l Rpp38 Arrb2 Nox4 Tlcd1 Zfp217 Adap2 Sema4a Rrp15 Aen Rnf25 Sesn1 Cgn Khdrbs3 Rps2-ps10 Arhgap15
Pak1ip1 Dimt1 Jpt2 Cdk8 Fads2 Morf4l2 Kiaa0040 Sult1e1 Lsg1 Mdn1 Sema3c Cybb Calhm2 Arfrp1 Gucy1b1 Opa3 Usp1 Pabpc1l2a Dio1 Pla2g12a Minpp1 Rpl7l1 Ppp2r5e Basp1 Akr1c1
Tacc1 Bbs2 RGD1564480 Setd7 Usp36 Poglut3 Trim2 Sapcd2 Csrp2 Snx10 Uba5 Eif3a Slc1a2 Eva1a Ppp2r2d Btg3 Ssr4 Pdia3 Plpp5 Emp3 Ydjc Tk1 Ccdc134 Aplp1 Cd99
Far1 Nfat5 Rgs4 Nop2 Pfkfb3 Rpp14 Pmp22 Slc22a7 Agtpbp1 Rgs5 Tmem39b Apol7a Ufl1 Klhl21 Pkmyt1 Rps16 Abcc4 Lipc Rps23 Cox6a2 Gzmm Pth1r Nop56 Rasl10a Cidec
Sox4 Utp14a Zfp532 ZNF436 Farsb Scamp4 Sik2 Slc19a2 Ltc4s Zfp202 Srd5a1 Eif4e3 Pard3 Rexo2 Zeb2 Fam216a Rpl35 Mrps33 Zfp612 Tlr1 Cdt1 Wee1 Pcsk5 Mgat2 Tnfaip8l3
Flii Tmem120a Tasp1 Tgif1 Tp53inp1 Pdcd2l Itgb1bp1 Txlng Cyp2t1 Adcy10 Txnip Scrn1 Zfp219 Nudcd1 Prkcsh Tmem50b Rps24 P2rx3 Sectm1b Vopp1 Reep5 C5h1orf210 Nme6 Aadat Inmt
Amacr F8 Thnsl1 Dnajb6 Sdsl LOC102554481 Slc39a14 Tfg Nsun2 C1rl Pck2 Klf6 Hebp1 Mgme1 Cryzl1 Cyth2 Cyp2j3 Kctd2 Gimap5 Fxyd2 Ccl6 Rnf5 Nelfe Ctps1 Manf
Myo5b LOC102554026 Slc20a1 Rasl11b Lysmd2 Psmg2 Rgl1 Dus4l Slc2a5 Tnfrsf12a Rft1 Kif18b Mid1ip1 Acp3 Smarcb1 Mogs Tek Atosa Pak1 Zfand2a Eif2b3 Rpl11 Klhdc8a B2m Tmem258
Marveld1 Ubd Serpina11 Acaca Crem Maob Mmut Rpl13a Cblc Ccnd1 Aimp2 Tfec Irak2 Dnase2b Nlrc5 Cpb1 Golt1b Ephx1 Xpo4 Awat1 Lamp2 Whr1 Tbrg4 Pa2g4 RT1-CE16
Arf4 Abcc3 Afg2b GM50478 Smyd5 Tbc1d25 Ppib Tbc1d10a Syne2 Cdca7 P4hb Nt5dc2 Ccl9 Eef1d Dnajc2 Ints11 Slc6a6 LOC102546784 Prkch Wdr70 Rab5a Ccdc86 Cxcl9 Cela1 LOC100911253
Ift80 Tp53i11 Rarres1 Kif11 Riok3 Trmt2a Rcc2 TIC1 Ehbp1 Asph Cxcl12 Hars1 Col22a1 Nfu1 Nutf2 Duoxa1 Skap2 Ddx39a Gpatch4 Ifrd2 Bet1l Pold4 Ybx3 Onecut2 Nckap1l
Mical2 Trib3 Calr Ndrg2 Gstz1 Naa30 Anxa6 Eef1b2 Chchd6 Ripk2 Rab6a Ccdc80 Pes1 Pld1 Calu Jagn1 Tusc2 Rcbtb1 Map2k1 Tdp1 Eif3k Akt1s1 Cd37 Trim39 Cd38
Odf2l Tmem115 Wdr3 Pex19 Icoslg P2ry10b LOC100911962 Ptpro Tsc22d3 Ddx50 Gclm Prlr Nop53 Parp8 Ppp1r3d Igfals Prickle1 C2cd2 Slc22a30 Slc17a2 Ccdc50 Trit1 Arih1 Nup54 Serpina3m
Dcaf8 Acss3 Ttll3 Prkra Akr1c3 Atxn7l1 Fastk Pycard Greb1l Ube4b Tcn2 Prkcz Hgh1 Kif22 Hspa1a Fasn LOC102552625 Slc13a3 Avl9 Ncf1 Gnl2 Tmem39a GM10698 LOC100912041 Slc25a21
Tm7sf2 Cpt2 Nus1 Dxo Psmd1 Ndufaf4 Tafa1 Ssr3 Ribc1 Pcgf6 Nudt5 Atg13 Tmem41b Slc16a10 Rpl34 St6gal1 C12h12orf76 Cant1 Epha3 Grtp1 Rnf126 Mtg1 Gnpnat1 LOC102551211 Agpat3
Ntmt1 Gfra3 Slc6a9 Rexo4 Plk4 Arhgdib Tubb5 Gtf2h1 Sult1a1 Qprt Sipa1 Cilk1 Rplp0 Snx14 Foxh1 Coq8a Ifi44l Sting1 Slc30a10 Lmf1 Stfa2l2 Khk Cd53 Plpp2 Ero1a
Gss Csrp1 Ica1 Polr3g Papss2 Prdm4 Exosc4 Gpr137b H19 Ifrd1 Cyp3a18 Cd14 Calml4 Slc22a5 Selenok Dpyd C7h19orf25 Cyp19a1 Nr1d2 Abcf1 Uqcc5 Fam220a Ccng1 Taf4b Ctbs
Tut7 Fkbp5 Pctp Mmrn2 Ctu2 Rpl12 Apoa4 Scd Arhgef17 Eef2 Slc23a2 Elapor1 Cd69 Tardbp Slc25a28 Tbc1d15 Wars1 Nr2c1 Qsox1 Creld1 Orai2 P3h1 Gulp1 Sfxn5 Rnf125
Rcan1 Mapre2 Arl10 Ppa2 Irs2 Tgfb1 Suox Ldhd Pbdc1 Enpp2 Ruvbl2 Lcp2 A1bg Sdr39u1 S1pr1 Asl Mreg RT1-T24-4 Tmem97 Pmf1 Rnls LOC100910237 Sec61a1 Zwint Smarca2
Ppp2r1b Rassf1 Utp6 Wipf1 Ssr1 Rbm10 Bphl Sdc1 Nip7 Copa Hcfc2 Saxo6 Trabd Abcg2 Plekha6 Asns LOC102552369 Hsd11b2 Sgk3 Kat2b Nhlrc2 Gstcd Usf3 Ascc3 Abcc8
Cyth3 Ctbp2 Dnase1l3 Med9 Ankrd37 RT1-Db1 Cpd Akr1c8 Ptprd Dpt Npas2 Armcx4 Piga Rplp2 Dbp Mcm7 Slc12a4 Gas6 Mapre3 Zfp710 Hspa5 Pih1d2 Pabpc4 Akr1b15 Acot2
Haus6 C2cd5 Cd1d1 Aldh5a1 Pdcd11 Gtf3a Nktr Appl1 Fbxo33 Mthfr Wdr12 Nt5e Dnajc18 Tsc22d2 Rassf4 Eif2ak3 Prps1 Bud23 Armcx3 Tmem248 Irx3 Esyt1 Tspan33 Rnd1 Tlcd4
Agmo Adam6 Sult2a6 Hykk Card19 Xk Dnajb11 Dnajc3 Slc30a3 Bnip3 Ipo5 Icam2 Ticam1 Herpud1 H2az1 Adora2b Plvap Pnkd Crip1 Cryl1 Ppp1r15a Srp68 Ifgga2l1 Eif3g Irgm2
Dnlz Nol8 Eogt Gmds Exoc6 U2af1l4 Tsen2 Ech1 Rabac1 Desi1 Klhl7 Eola1 Cyp26b1 Ociad2 Ptrh2 Enc1 Qars1 Tspyl2 Rab3gap2 Tubgcp2 Cks1b Cpb2 Slc16a6 Oxct1 Arhgap18
Cpq Ranbp17 Sdf2l1 PRSS43 Slc1a4 Cdv3 Phgdh Gna14 Trmt10a Cep15 Eif1ad Nrip2 B3gat3 Clasp2 Casp8 Il33 Yeats4 Txk Mrto4 Plpp7 Glcci1 MCHM2 Rprm TRIM30E-PS1 Ppard
IGF1SL2 Eif2d Rpl19 Slc22a8 Gnmt Dock11 Plbd2 Sub1 Maff Sh3bp4 Sez6 Atmin Xylt2 Paqr8 Tceal9 Elof1 Hspb8 LOC102557498 Slc25a33 Stbd1 Rnf138 Epb41l1 Apex1 Mcm5 Slc39a8
Naaladl1 Ugt2b34l1 Fgl1 Pkdcc Vldlr Nr0b2 Map2k6 Nolc1 Txndc11 Gmfb Ugt2b34 Ckb Chkb Zpr1 Fam110a Eml4 Napsa Aurka Cpsf6 C1h19orf48 Atp10d L3mbtl2 Tc2n Ethe1 Slc3a2 Cdc45
Srp54a Ipo11 Ivd Il23a Slc25a42 Mdp1 Mars1 S100pbp Gars1 Anxa1 RT1-N3 Fbn1 Slc25a23 Clock Gbp7 Hexb Prcd Gart Anp32e Tie1 Ezh2 Poteml2 Ptpn21 Atp2c1 Trmt6
Pnp Mybl1 Shisa5 Samd9l2 Pdcd6ip Nectin2 Msrb2 Gstm3 Ramp2 Tube1 Creld2 Casp1 Nopchap1 Timm9 Hsdl2 Rnft1 Bmf Mospd3 Nat9 Slc35b1 Slc39a11 Abca8a Polr1d Slc22a4 Nod1
Polr1b Olr59 Alg10 Fcna LOC103690347 Eif3f Azin1 Serp1 Sgf29 Faap20 Rfc3 Actl6a Tppp Mup4l1 Il5ra Fmo1 Rad51b Bcl6b Alg12 Cdca5l1 LOC100911038 LOC500013 Cpt1b Mad1l1 Plcxd2
Arcn1 Fahd2a Rnps1 Dnaaf9 Togaram1 Akap8 Chmp4c Nfam1 Idh2 Gclc Gckr Prodh1 Yrdc Aldh1a1 Ddx18 App Wwc3 Coq8b Prmt7 Jmjd8 Map1b Gins4 Cyp4b1 Lrp3 Fgr
Dap Sparc Mtr Abi3bp Cux2 Fggy Alg1 Osbp A26C2 Eif3b Zc3h8 Psat1 Wls Spon2 Bnip2 Tom1l2 Gstm4 Ddx21 Ghrl Knstrn Cln3 Acsm3 Olfml1 Tnfaip8 Por
Preb Kctd15 Nt5c3b Sp100 Hmcn1 LOC102550863 Erp44 Ldaf1 Cd82 Frmpd4 Rnf144a Hbs1l Arsl Rpl24 Cgref1 Mro Atf6 Acy3 Lepr Rpia Saraf Dad1 Adtrp Pwwp3b Adss1
Atf4 Anapc16 Slc7a1 Rhbdd1 Nr1h3 Acsm2 Prrc2a Cited2 Zfand2b Hmmr Gpsm3 Zfp874b Utp25 Bgn Fbln5 ZFP862-PS Chek2 E2f5 Paox Ddost Phtf1 Pde7a Ttpal Ccdc127 Ostn
Pld3 Klf11 Lrba Zfp664 Mettl3 Gab1 Gls2 C1qbp Rpl27a Pdia6 Ralgps2 Fcgr1a Spsb4 Pter Aif1 Pus1 Pus3 Odr4 Trmu Naa10 Tnik Syk Nrg1 Plcl1 Grb10
Vmp1 Arpp19 Nqo1 Zswim6 Adipor2 Tent5a SUPT3 Sult1c3 Vangl1 Gatm Zfas1 Setd4 Dctpp1 Commd6 Ero1b Rrp12 Slc46a1 Tnfsf13 Cyp2d3 Ppan Hmgn3 Rwdd3 Slco3a1 Cebpg Ormdl2
Psmg4 H2ax Cavin2 Smim1 Xkr8 Jmjd6 Irx1 Hsd17b6 Gosr2 Rb1 Espl1 Nr1d1 Thg1l Rps5 Dtx3l Ddx49 Enoph1 Slc22a25 Pycr2 Bhlha15 Txlna Exoc3l2 CGCT Dtx4 Rpl23a
Hm13 Daam1 Reep3 Slc25a38 Pros1 Ap3d1 Tubg1 Krtcap2 Serpina3l Emp2 Cyp2d4 LOC102553917 Prmt5 Sec23b Htatip2 Tsr3 Nectin3 Fam89a LOC102547700 Get1 Acot4 Tnfrsf9 Atp6v0a2 Abcc9 Gadd45a
Ssx2ip Stt3b Eif3c Nceh1 Ano7 Znrd2 Slc4a4 Bex3 Adgrl4 Zscan5b Zkscan1 Pex5l Tmem109 Nectin1 Vav3 Cyp2a2 Lmna Get4 Parp6 Zwilch Sars1 Fen1 Pik3c2g Rig1 Vps26c
Leng1 Arfgap1 Ces1d Erlin1 Ctr9 Gde1 Ednra Slc38a3 Rab11a Igsf11 Pcdh18 Timm8a1 Mrps27 Arrdc4 Nr3c1 Ifnar2 Nucb2 LOC100912991 Mrps18b Psmg3 C5h1orf122 Edem2 Znrf2 Lrat Ube2j1
Ttc28 Pdcd7 Slc35e3 Rps15a Fbxw9 Sox7 Slc45a3 Asgr1 Tcf25 Plekhh1 Unc119 B4galt3 Tcirg1 Tmcc2 Slc38a2 Ggct Fmnl2 Plekhb1 Tmed9 Rarres2 Myg1 Erg Cyp2c13 Tmem184c RPL31-PS25
Mdm2 Urad Trim37 Tbc1d31 Znhit3 Rnf151 Pla2g6 Kif3a Ca1 Ctsl Os9 Ddit3 Acot1 Cd48 Trim24 Serping1 Rbfa Wdr74 Dusp1 Gmppb Tasor2 Uso1 Serpinh1 Spg21 Sh3glb1
Col1a2 Apela Wdr43 Clcn5 Amigo3 Ube2s Gsr Manba Rab3d Btg2 Tmem41a Nid2-ps16 Gpkow Igtp Prr13 Rhbdf1 Hpse Txnrd1 Emcn Kpnb1 Nol3 Tiparp Plekha1 Rgs2 Thrsp
Serpina6 Diablo Zfp703 Ddhd2 Oaf Guk1 Agl Cisd3 Emd Fgf21 Chpt1 Rps8 Arhgap30 Rab5if Fbxo30 Ing1 Trmt61a Gck Rdh5 Klhl2 C1qtnf1 Il18 LOC102555644 Mrnip 2610008E11Rikl
Ckap4 Vsig10 Aktip Ugdh Dohh Pole Sgce Itga6 Poglut2 Hcst Lst1 Tax1bp3 Nherf2 Stx5 Cmya5 LOC100912002 Rangrf Arl1 Sec11a Shcbp1 Rbms2 Zfp236 Ugt2a1 Ints3 Dact2
Ifi27l2a MUP8 Chac1 Slc39a7 Ptrh1 Myo1c Nid2 Fam117b Apoa2 Phf5a Nrros Shc4 Ankrd46 Cyp2c22 Thyn1 Cyp39a1 Ufsp2 Aatf Papss1 Fam13a Wdr46 Actmap Cdca2 Il2rb Anp32a
Ncdn Anp32b Rcn1 Pygl Lrg1 Prxl2a Chdh Mtmr14 Rnasel Ggt1 Rpl18a Dcaf6 Cd59b Dtwd1 Smc2 Pold2 Gstm1 Gsta3 Wdr75 Usp21 Golm1 Mettl22 Smyd4 Nsd3 Tnfaip8l2 Rhob
Atad3a Rps6ka5 Lancl1 Rabgap1 Sel1l Akr1b7 Cyp2f4 Trim27 Abcb1a Tmsb15a Isyna1 Slc6a12 Fkbp11 Gpr180 Siral2 Aadac Ppp2r3a Fyb1 Rcan2 Tmed3 Pmm2 Swsap1 Trhde Dnajc10 Selenom
Hdgf Pex11a Smad5 Ccm2 Stt3a Iars1 Smn1 Slco1a6 Mafk Grk5 Rab30 Mok Prune2 Mfsd12 Snap29 Chpf Ugt2b1 Itgav Cyp1a1 Itm2c Nat8 Nif3l1 Abhd1 Mylip Rpl37a
Mroh7 Serpina7 Eif3d Uroc1 Umps Rpl4 Siah1 Stk25 Phf7 Tstd3 Thop1 R3hdm2 Cav2 Ccr1 LOC102557354 Ssr2 Reck Chek1 Slfn5 C1S1 Mafb Rab27a Cd302 Noc2l Usp10
Tspan13 Dnaaf5 Irs3 Rpl26l1 Kynu Uri1 Lypla1 Loxl2 Exosc1 Eif1a Laptm4b Qtgal Gstm7 Afg2a Cptp Il18bp Meis1 Nln Omd C5ar1 Rfx7 Hsd17b10 Eps15 Gpr37 Mdh1
Rab3ip Adamts7 Atp6v1c2 Zfp598 Fgl2 Haus7 Abca8 Hid1 Ppp1r3b Lyz2 Mybbp1a Ptprn Lpl AMD2 Rhd Gfra1 RT1-S3 Ak6 Plxnc1 Gpld1 Trim5 Pklr Crat Acbd6 Selenos
LOC100910973 Rbl2 Eif3i Lama2 Stk17b Mlec Rfc4 Plcl2 Gtpbp2 Xtbd1 Tsnax Rad17 Gmnn Gpm6a Rpl14 Abat Slc30a7 Ipo4 Arfip1 Ctss Lrrc59 Emid1 Parva Tgfbi Helz2
Stk11ip Cfhr4 Cyp2j10 Arfgap3 Ddhd1 LOC102556004 Ca3 Heatr1 GM20498 Slc15a3 Fkbp7 Fam3c Fabp3 Atr Tmem68 Fsaf1 Ulk2 Zfp511 Mdm4 Nqo2 Lrp5 Gbp2 Aff1 Mmp12 Mbd3l1
Sppl2a Gzma Lrrfip1 Brix1 TRIM34B Osbpl5 Nrep Acp5 Cep170 Spink1 Ctsc Stat1 Sdad1 Cdk5rap3 Trmt1 Pprc1 Odc1 Csnk2a2 Aebp2 Obp3 Actr1b Tmem147 Gucy1b2 Dhfr Alox5ap
RPS3A1 Nars1 Timcc Aftph Ppcs Gtse1 Hdlbp Sardh Mast2 Slc17a4 Nans Taf1d Psen2 Akr7a3 Nucb1 B4galt1 Rab24 Steap4 Orc2 P2ry6 Eif4b Atp6v1c1 Sqstm1 Pelo Sorbs3
Vwa8 Mtmr11 Ptprb Apon Serpinb6b Plek2 F12 Fzd1 Ahsp Nol12 Ablim3 Rab38 Rint1 Tmem161b Txndc5 Lss Ftsj3 Crygs Nr4a2 Slc30a5 Bbox1 Rps3 Atp8b4 Gsto1 LOC100912151
Smpdl3a Strn Mrpl52 Tbccd1 Limd2 Brk1 Rpl18 Cndp2 Crot Atf3 Eef1g Synm Clcn3 Hyou1 Lsm8 Serpina3c Them4 Hsp90b1 Nob1 Rae1 Ncoa7 Cyb5r3 Spindoc Zdhhc23 LOC501038
LOC367597 Bri3bp Kctd11 Cth Tubb6 Rbm4b Abcg1 Cpe Avil Nap1l1 Cyrib Kdsr Adhfe1 Arpc4 Plce1 Dhx58 Anapc2 Tmem140 Ipo7 Glt8d1 Cyp2j4 Sgo1 Zbtb21 Ugt2b7 Dnajb9
Miox Iyd Hao2 Dph3 C1h19orf12 Asgr2 Pea15 Stac3 St8sia3 Cask Gmppa Fstl1 Stxbp5 Pggt1b Kdelr3 Zmat1 Tkfc Cd47 St14 Kdelr2 Rrp7a Mtmr7 Ddx27 LOC100911534 Htra2
Bop1 Gnl3 Rangap1 Pmm1 Osbpl1a Eif4ebp1 Nme2 Tbxas1 Arl14ep Gnai3 Cyb5b Asap2 Ehd4 Srgn Igfbp2 Man1b1 Utp20 Gins1 Pgp Kti12 Kmo Sec11c Smap2 Zbtb10 Bysl
Qsox2 Inhba Vezf1 C10h17orf58 Ppdpf Slc29a1 Ubiad1 Aqp7

Gene list: 3d ETH
